Organism: Homo sapiens
Source: Enrichr library LINCS L1000 Chem Pert
Set type: genes differentially expressed after treatment with a drug or compound
Resource: https://clue.io/

Up-regulated or higher (46):
ITGA6, CPVL, SIK1, CHN2, HLA-DRA, SNX10, DLC1, TSPYL5, CLPTM1, PGBD5, FLRT2, GLS, TGFB1, CD74, COMP, CHST11, TFPI2, H2BC8, SLC39A8, VDAC1, HLA-DPB1, KCTD12, PURA, TXNIP, AURKA,
PSAT1, HAUS3, HLA-DRB1, H2BC12, QKI, MAF, HLA-DPA1, DSP, KLF10, ETF1, LYZ, ABCG1, WSCD1, SLC7A5, CITED2, SFRP1, CXCL2, DDIT4, UBE2S, SRGN, H2AC6

Down-regulated or lower (52):
IGFBP3, CDK1, CD58, NES, WWTR1, HMGA2, WFDC2, RNASE4, H4C3, DDX3Y, TACSTD2, NQO1, CAST, TOPBP1, IFI6, MLPH, SLC15A2, CRYBG1, CYP4B1, NPY, ABLIM1, CXCR4, TOP2A, PCP4, MCM6,
MARCKSL1, TFAP2B, PDE8B, IL1B, RGCC, RAD51AP1, PBX1, COL1A2, LMCD1, AZGP1, APOD, IFI35, NMB, LGALS3, ALDOC, SCNN1A, HAUS4, UBE2C, BBLN, AKR1C1, ALDH3A2, KDM5D, CD200, MDK, EIF1AY,
CCNE2, CD9

Gene list: LJP006 PC3 24H-fostamatinib-1.11
